# CPC001 VCAP 6H-l-750,667-10.0

Organism: Homo sapiens
Source: Enrichr library LINCS L1000 Chem Pert
Set type: genes differentially expressed after treatment with a drug or compound
Resource: https://clue.io/

Up-regulated or higher (10):
INVS, KDM5B, MEAK7, OLFML2B, PDLIM4, PLIN3, TAF4, TBC1D1, USP6NL, ZWINT

Down-regulated or lower (3):
CD7, PTBP2, NPEPL1
